Gene set: LJP005 MCF10A 3H-PF-477736-10
Species: Homo sapiens
Database: Enrichr library LINCS L1000 Chem Pert
Set type: genes differentially expressed after treatment with a drug or compound
Resource: https://clue.io/

Up-regulated or higher (65):
- AZGP1 (alpha-2-glycoprotein 1, zinc-binding)
- BHLHE40 (basic helix-loop-helix family member e40)
- BIRC3 (baculoviral IAP repeat containing 3)
- BTG2 (BTG anti-proliferation factor 2)
- CBR3 (carbonyl reductase 3)
- CCL20 (C-C motif chemokine ligand 20)
- CDKN1A (cyclin dependent kinase inhibitor 1A)
- CEACAM5 (CEA cell adhesion molecule 5)
- CXCL1 (C-X-C motif chemokine ligand 1)
- CXCL2 (C-X-C motif chemokine ligand 2)
- CXCL3 (C-X-C motif chemokine ligand 3)
- DDX17 (DEAD-box helicase 17)
- DHCR24 (24-dehydrocholesterol reductase)
- DUSP1 (dual specificity phosphatase 1)
- EGR1 (early growth response 1)
- EIF5A (eukaryotic translation initiation factor 5A)
- EPHB2 (EPH receptor B2)
- FOS (Fos proto-oncogene, AP-1 transcription factor subunit)
- FOSB (FosB proto-oncogene, AP-1 transcription factor subunit)
- GATA6 (GATA binding protein 6)
- GREM1 (gremlin 1, DAN family BMP antagonist)
- H1-0 (H1.0 linker histone)
- HMG20B (high mobility group 20B)
- HMGCS1 (3-hydroxy-3-methylglutaryl-CoA synthase 1)
- HOXA5 (homeobox A5)
- ICAM1 (intercellular adhesion molecule 1)
- IDI1 (isopentenyl-diphosphate delta isomerase 1)
- IKBKE (inhibitor of nuclear factor kappa B kinase subunit epsilon)
- IL32 (interleukin 32)
- INSIG1 (insulin induced gene 1)
- KLF2 (KLF transcription factor 2)
- KLF4 (KLF transcription factor 4)
- KLF6 (KLF transcription factor 6)
- LDLR (low density lipoprotein receptor)
- LEFTY1 (left-right determination factor 1)
- ME1 (malic enzyme 1)
- MSMO1 (methylsterol monooxygenase 1)
- MUC2 (mucin 2, oligomeric mucus/gel-forming)
- MYB (MYB proto-oncogene, transcription factor)
- NBL1 (NBL1, DAN family BMP antagonist)
- NFIL3 (nuclear factor, interleukin 3 regulated)
- NFKBIE (NFKB inhibitor epsilon)
- NR4A1 (nuclear receptor subfamily 4 group A member 1)
- NR4A2 (nuclear receptor subfamily 4 group A member 2)
- NR4A3 (nuclear receptor subfamily 4 group A member 3)
- PAPSS2 (3'-phosphoadenosine 5'-phosphosulfate synthase 2)
- PDLIM3 (PDZ and LIM domain 3)
- PDZK1IP1 (PDZK1 interacting protein 1)
- PLAGL1 (PLAG1 like zinc finger 1)
- PNRC1 (proline rich nuclear receptor coactivator 1)
- RELB (RELB proto-oncogene, NF-kB subunit)
- RGS1 (regulator of G protein signaling 1)
- RGS2 (regulator of G protein signaling 2)
- SC5D (sterol-C5-desaturase)
- SCD (stearoyl-CoA desaturase)
- SPINK4 (serine peptidase inhibitor Kazal type 4)
- SQLE (squalene epoxidase)
- TFF1 (trefoil factor 1)
- TNFAIP3 (TNF alpha induced protein 3)
- TNIP1 (TNFAIP3 interacting protein 1)
- TSC22D3 (TSC22 domain family member 3)
- TTC39A (tetratricopeptide repeat domain 39A)
- TUBB2A (tubulin beta 2A class IIa)
- TXNIP (thioredoxin interacting protein)
- VCAM1 (vascular cell adhesion molecule 1)

Down-regulated or lower (54):
- ABCG2 (ATP binding cassette subfamily G member 2 (JR blood group))
- ACSL5 (acyl-CoA synthetase long chain family member 5)
- ADIRF (adipogenesis regulatory factor)
- ALDH1A1 (aldehyde dehydrogenase 1 family member A1)
- AMIGO2 (adhesion molecule with Ig like domain 2)
- BEX1 (brain expressed X-linked 1)
- CAMK2N1 (calcium/calmodulin dependent protein kinase II inhibitor 1)
- CD14 (CD14 molecule)
- CHN1 (chimerin 1)
- DKK1 (dickkopf Wnt signaling pathway inhibitor 1)
- DKK3 (dickkopf Wnt signaling pathway inhibitor 3)
- EPCAM (epithelial cell adhesion molecule)
- EYA2 (EYA transcriptional coactivator and phosphatase 2)
- F13A1 (coagulation factor XIII A chain)
- FGF1 (fibroblast growth factor 1)
- FOXC1 (forkhead box C1)
- FYN (FYN proto-oncogene, Src family tyrosine kinase)
- GABRP (gamma-aminobutyric acid type A receptor subunit pi)
- GAD1 (glutamate decarboxylase 1)
- GOLGA8A (golgin A8 family member A)
- GPM6A (glycoprotein M6A)
- HCAR3 (hydroxycarboxylic acid receptor 3)
- HEATR1 (HEAT repeat containing 1)
- ID1 (inhibitor of DNA binding 1)
- ITGB4 (integrin subunit beta 4)
- JADE2 (jade family PHD finger 2)
- KRT13 (keratin 13)
- KRT5 (keratin 5)
- KRT7 (keratin 7)
- MAP1B (microtubule associated protein 1B)
- MSX1 (msh homeobox 1)
- MYC (MYC proto-oncogene, bHLH transcription factor)
- MYOF (myoferlin)
- NT5E (5'-nucleotidase ecto)
- PAM (peptidylglycine alpha-amidating monooxygenase)
- PDE8B (phosphodiesterase 8B)
- PIK3R1 (phosphoinositide-3-kinase regulatory subunit 1)
- PLAAT4 (phospholipase A and acyltransferase 4)
- PODXL (podocalyxin like)
- RCAN2 (regulator of calcineurin 2)
- RPIA (ribose 5-phosphate isomerase A)
- S100A8 (S100 calcium binding protein A8)
- SCG2 (secretogranin II)
- SERPINB2 (serpin family B member 2)
- SERPINE1 (serpin family E member 1)
- SLC5A3 (solute carrier family 5 member 3)
- SLC5A6 (solute carrier family 5 member 6)
- SLC7A1 (solute carrier family 7 member 1)
- SPP1 (secreted phosphoprotein 1)
- TF (transferrin)
- TOX (thymocyte selection associated high mobility group box)
- TPD52L1 (TPD52 like 1)
- UPK1B (uroplakin 1B)
- WNT5A (Wnt family member 5A)
